# MST1R knockdown 96h PC3

Organism: Homo sapiens
Source: Enrichr library L1000 Kinase and GPCR Perturbations
Set type: genes differentially expressed after knockdown, knockout, mutation or overexpression of the named gene
Resource: https://clue.io/

Up-regulated or higher (300):
ABCD1, ACR, ADAM30, AGER, AGGF1, AGO4, AGRP, AKAP13, ALK, ALMS1, ANKMY1, ANKRD7, ANKZF1, AP5Z1, APBA1, APBB3, ARHGEF2, ARHGEF7, ASCC1, ASCL3, ATXN2L, BAZ2A, BAZ2B, BICRA, BIN3,
BLCAP, BRAP, BTRC, C14orf93, C2CD3, C2orf42, C3orf18, C3orf36, CA5B, CAMTA2, CASP10, CBLB, CCDC186, CCT8L2, CD2BP2, CD40LG, CDH12, CDKN1A, CEP162, CEP250, CFAP44, CHERP, CHRNA10, CLASP1, CLCN7,
CNTN6, COL4A4, CORO7, CSNK1D, CSNK1G1, CSTPP1, CTDSP1, CTSD, CXCR4, CYTH2, DCAF4, DCTN1, DENND6B, DIS3, DLX6, DNAJB2, DNAJC4, DNM2, DOCK9, DPP3, DPYSL4, DRICH1, DRP2, EIF4E2, EIF4EBP2,
ELF5, ELL, ERBB3, ERCC5, EXOC7, EZH1, FABP2, FAM106A, FER1L4, FHIP2B, FKBP6, FLJ11292, FLJ11710, FOXO4, FRMD4A, FSCN2, GABARAPL3, GAPDHS, GDF11, GID4, GIGYF2, GNL3LP1, GOLGA6A, GOLGB1, GON4L,
GPATCH2L, GPER1, GPR157, GPX5, GRIP2, GTPBP1, H2BC13, HAGH, HBP1, HDAC5, HDLBP, HECTD3, HERC2P3, HESX1, HIF3A, HLA-DOA, HMGXB3, HMOX1, HNRNPUL2, HTT, IFNW1, IL23A, INF2, INSIG1, IRGQ,
IZUMO4, KCNA2, KCNA4, KCNJ13, KDM4A, KDM4B, KDM5B, KEAP1, KHDRBS1, KIF17, KIF3C, KLF3, KLHL24, KMT2A, KRT85, L3MBTL1, LILRB5, LINC00472, LINC03124, LMBR1L, LOC729164, MACO1, MAP2K5, MAP3K11, MAPK3,
MAPK8IP3, MAU2, MBD2, MDM2, MED12, MED14, MEF2A, MMP24, MRTFA, MTHFSD, MYF5, MZF1, NAA60, NBR2, NCOA3, NCOR2, NDST4, NEURL1, NFKBIL1, NIPBL, NKAIN1, NOS2, NOTCH1, NOTCH4, NPC1,
NPEPPS, NUP214, OGA, OR7E24, OSER1, OTOF, OXCT2, PABPC1, PACS2, PAPOLG, PARD3, PAX1, PCDHGA9, PDCD6, PDIA5, PEF1, PHAF1, PHF21A, PKDREJ, PLEKHM2, POLR2A, POM121L9P, POU6F1, PPARD, PPIEL,
PPP2R5B, PPP4R4, PRKD2, PRM2, PRMT8, PROSER1, PROZ, PRRG3, PSG1, PTPN6, PTPRR, PUM1, PVT1, PYGO1, RABEP2, RAP1GAP, RBM10, REPS1, RLF, RMND5B, RNF121, RNF122, RNF185, RNF40, RNF5,
RRN3P1, RUNX1, SEMA7A, SERTAD2, SH2B1, SHCBP1L, SLC12A3, SLC24A1, SLC4A5, SLC6A20, SLC9A5, SMARCA4, SOCS7, SP2, SPHK2, SPTLC3, SQSTM1, STAU1, STK25, STK38, SUPT20H, SYF2, SYNJ2, TAF11, TBC1D1,
TBC1D17, TBX4, TEX41, TIMP1, TK2, TLL2, TLX1, TMEM212, TNKS, TRIB1, TRIM33, TRIM62, TRMT9B, TTLL5, TUT1, UBE2I, UBE2O, UBXN1, UPF3A, USP34, VIPAS39, VPS39, WASL, WDR33, WFDC8,
WHRN, WIPI2, WIZ, WNK1, WSCD2, ZCWPW1, ZFP64, ZFYVE26, ZMIZ1, ZNF133, ZNF135, ZNF195, ZNF224, ZNF248, ZNF3, ZNF337, ZNF358, ZNF362, ZNF574, ZNF629, ZNF706, ZNF75D, ZNRF4, ZSWIM8, ZZEF1

Down-regulated or lower (300):
OR1G1, PHTF2, ME2, DDX28, SDHD, PNLIP, NF2, PRLR, KCNV2, SEMG2, SCLY, SLC12A4, SIGLEC8, PTTG2, ONECUT2, PREX2, CDC45, UBE3A, NGB, HTR7, THOC6, PARPBP, CENPI, CNGB3, ID2B,
SPTLC1, ARHGAP11A, TM2D1, HABP4, POLR1F, ATXN7L1, EEF1AKMT2, CCDC82, TOR1AIP1, ST7L, NUP155, GTSE1, RPS18, GAD2, NPY2R, AZGP1P1, CYP2A7P1, NCAPG, ADAM20, KNL1, TNFRSF9, BCAP29, PRIM2, GLE1, RPA1,
FCN2, FLT3LG, ZCCHC4, SCN5A, HNRNPA3P1, SLC16A8, IL12RB2, NEIL3, ELAC1, MAPK9, MUSK, CDK10, STRN3, BRCA2, L2HGDH, PDE11A, SEC14L3, GLRA1, LOC100506571, FBXW10B, RNLS, ANGEL2, LOC220077, TMED10, XRCC6,
HOXD12, KCNC4, RPSA, TIMM17A, CDX4, OR7C1, TMED7, TRPC7, GPALPP1, EXOG, IFNA5, HTR1E, METTL2B, KRTAP1-3, NMBR, GRM7, KIF2A, OPRL1, ICE2, C22orf31, RFC1, AVPR2, RNF2, TMEM62, TRPC3,
HCRTR1, GART, DRD3, WRAP73, FOXE3, FHL2, NOL11, AP4S1, PLK4, GP5, SAGE1, PTTG3P, DUS2, RBFA, NEK2, CEMP1, RPS15A, MYH13, LRP1B, PCBD1, RPS29, RPL7, ADRA1A, PSMD5, MAGOH2P,
CYCS, HEXA-AS1, MLL4, IDI2-AS1, KIR3DX1, KLK15, EWSR1, RPN1, RPL41, PKMYT1, RRM1, CD28, FIRRM, SPACA1, PPIAL4A, DSCC1, DHX34, RPS12, GUCY2D, DDO, LBX1, PIGO, ATP2B3, UBA3, FBXL8,
BRIX1, CRYBB2, MATR3, GPR68, TBL1Y, COPS7B, RPLP1, PPIA, FANCA, PRDM5, MIR600HG, LY6G6E, TUBA8, OR5I1, CHAF1A, TRIM9, MAFK, LMTK2, UBIAD1, NCBP1, BUB1, TFDP3, KIF18A, HUS1, ADRB1,
PRIM1, FBXO4, SLC8A1, ERCC6L, LOC400084, BLVRA, NOL10, RPS24, FASTKD4, OR2B6, SHMT1, PSPN, TNIP3, AGPS, NACA2, ANAPC1, HNRNPK, LOC100130331, NDUFAF5, RPL32, RPL23A, HTR7P1, RPS6, TRIM3, CHRNA4,
SKA1, EMC1, OR2H2, NUP88, ING2, CCDC134, NCAPH2, KIF23, CYP2R1, HNF1A, PPP2R5A, TAF6L, RPL27, SNTB2, TXNRD1, ZNF639, DOLPP1, CACNG5, RANBP1, CELA2A, PSMB10, RPLP0, GPR50, NSL1, ICMT,
RPL21, PRSS1, INCENP, UMPS, FARS2, MTNAP1, EXOSC2, MRPL3, TPI1, FCAR, KIF15, FKRP, PWP2, IL12A, CINP, EEF1A2, MRPL20, ABCD2, THOC5, FAM182B, CDY1, CADPS, BIRC5, DCAKD, SOX30,
SUV39H1, SOX14, NUP188, PBOV1, LOC100294145, PRAMEF11, TOP3A, RAD51D, NCKIPSD, TEDAR, CDCA3, UCHL5, AURKA, DMC1, PDGFB, INTS7, P2RX3, USP24, DOCK5, RAN, CEP72, BPNT1, GINS3, CDC25C, CRHR2,
H2BC15, HMMR, OR1F2P, NMUR1, H4C6, CENPQ, SOX1, BBS7, KRT3, ZNF205-AS1, GPD2, RPS3A, RORB, NUP133, KDM4D, MRPS14, COL19A1, EMSY, REM1, ANKEF1, EXOSC1, UBQLN2, GRM8, CNTN5, HJURP
